# CRCGN010_HEPG2_24H:D07

Organism: Homo sapiens
Source: Harmonizome dataset Carcinogenome Chemical Perturbation Carcinogenicity Signatures
Set type: small molecule perturbation
Association: gene-small molecule perturbation associations by differential expression of gene following small molecule perturbation
Measurement: gene expression by L1000 assay

n-nitrosodiethanolamine 39.4 um perturbation at 24 h in HEPG2 (Carcinogenome)

Increased expression (26):
PMM2 NUDT9 CARMIL1 MYLK RPP38 PHKG2 IDE PPARG EVL LPAR2 GPATCH8 MAP7 ABHD6 GATA3 CBR3 TIMM17B SYK IKBKE GSTZ1 DDX42 SFTPB CREG1 GARRE1 CNPY3 PLEKHA1
DIPK1A

Decreased expression (30):
THAP11, NGRN, CD320, DNM1L, ITFG1, HERPUD1, SLC7A5, GOLT1B, PCCB, ZNF586, LDHD, KDM3A, IARS2, PPP2R3C, SCAND1, TARBP1, CHMP4B, GNAS, RNF167, ZMIZ1, RFC2, SCCPDH, HMGCS1, IDH1, HIF1A,
DERA, TWF2, ERO1A, C5, STMN1
